Organism: Homo sapiens
Source: Enrichr library LINCS L1000 Chem Pert
Set type: genes differentially expressed after treatment with a drug or compound
Resource: https://clue.io/

Up-regulated or higher (39):
ATP6V0E1, RAD50, ABCA5, TMT1A, CCL25, CASP10, DYNC1LI2, RREB1, ABCA6, FTSJ1, USP14, MVB12B, CA14, SMC1A, B9D2, ANK1, H2AX, STK10, CDC25B, DNMT3L, TRIM13, BCAT2, COMT, BHLHE40, NRP1,
PROS1, AKR1C2, LAMB4, DPT, EPB41L1, SNCA, ITGAE, ADAM20, DLEC1, ADH5, ASRGL1, CALY, SLC27A3, APEH

Down-regulated or lower (37):
- ARHGDIB (Rho GDP dissociation inhibitor beta)
- COX7C (cytochrome c oxidase subunit 7C)
- EED (embryonic ectoderm development)
- DDX19A (DEAD-box helicase 19A)
- BSPRY (B-box and SPRY domain containing)
- TFDP1 (transcription factor Dp-1)
- GDF2 (growth differentiation factor 2)
- NPEPL1 (aminopeptidase like 1)
- REEP4 (receptor accessory protein 4)
- PTPN21 (protein tyrosine phosphatase non-receptor type 21)
- RREB1 (ras responsive element binding protein 1)
- ZC2HC1C (zinc finger C2HC-type containing 1C)
- NREP (neuronal regeneration related protein)
- CNTLN (centlein)
- AURKA (aurora kinase A)
- ADAM5 (ADAM metallopeptidase domain 5 (pseudogene))
- AMD1 (adenosylmethionine decarboxylase 1)
- GFI1B (growth factor independent 1B transcriptional repressor)
- ARL1 (ARF like GTPase 1)
- COL5A1 (collagen type V alpha 1 chain)
- CDC16 (cell division cycle 16)
- FOLH1 (folate hydrolase 1)
- EGFR (epidermal growth factor receptor)
- DEGS1 (delta 4-desaturase, sphingolipid 1)
- GMIP (GEM interacting protein)
- C2CD2 (C2 calcium dependent domain containing 2)
- H2BC5 (H2B clustered histone 5)
- OXCT1 (3-oxoacid CoA-transferase 1)
- PCMT1 (protein-L-isoaspartate (D-aspartate) O-methyltransferase)
- DENND3 (DENN domain containing 3)
- NRG1 (neuregulin 1)
- TIMM17B (translocase of inner mitochondrial membrane 17B)
- LAGE3 (L antigen family member 3)
- ANKRD36BP2 (ankyrin repeat domain 36B pseudogene 2)
- HNRNPC (heterogeneous nuclear ribonucleoprotein C)
- GUCA2B (guanylate cyclase activator 2B)
- STAT5B (signal transducer and activator of transcription 5B)

Set: CPC010 MCF7 24H-BRD-K59962020-10.0
